Organism: Homo sapiens
Source: Enrichr library LINCS L1000 Chem Pert
Set type: genes differentially expressed after treatment with a drug or compound
Resource: https://clue.io/

Up-regulated or higher (152):
AAK1 ABCA1 ABCA5 ABI2 ACKR4 ACO2 ACTB ADAM10 ADAM28 ADCY2 ADCYAP1 ADH5 ADRA2A AGRN AKAP13 AKT1 ALDH6A1 ANP32A AP3S2 APEH ARHGAP26 ARID5A ARL4C ASMT ASRGL1
ATAD2 ATP11A ATP2B1 AURKA B3GALT4 BCAP29 BCKDK BCL10 BCL2L14 BTBD2 C2CD5 C5 CA14 CABP5 CACNG4 CACNG5 CALU CBLL1 CCDC22 CCL25 CD40 CD53 CD55 CDH3 CDHR1
CDKN2D CENPN CEP76 CFH CHIT1 CHRNA9 CIB2 COL8A2 COPZ2 CORIN CPA4 CPD CRBN CTF1 CUL5 CYLD CYP2J2 CYP2W1 DBH DCAF10 DDB2 DKK3 DNAH9 DNMT3L DNTTIP2
DRD2 DTL DUT DYNC2LI1 EDEM2 EFCAB11 EIF1AX EIF4B ELOC ENTREP3 EPOR ERG ERLIN1 FADS1 FBXL12 FBXO9 FERRY3 FOXRED2 GAPDH GAR1 GORASP2 GREM2 GRID2 GRIK1 GTSE1
GYPB H2BC8 H4C3 HDC HEMK1 HEY1 HNF4G HOMER2 HSD17B11 HUS1 IL15 JPT2 JUN MAIP1 MNAT1 NEU2 NRF1 NRG1 PAX4 PCDH7 PLCE1 PLXDC1 PLXNA1 PPARG PPFIBP1
PRPH PTK2B PTPN21 RBM15B RPL5 RRP8 RTF1 SASH3 SKIC2 SLC19A4P SLC25A13 SLC27A3 SLC30A10 SNCA SORBS3 SPAG7 STX1A STXBP2 SYDE1 SYK TAOK2 TRAPPC3 TRIM13 UNC93B1 WBP1L
XBP1 XK

Down-regulated or lower (81):
- CEP57 (centrosomal protein 57)
- CENPS (centromere protein S)
- AUP1 (AUP1 lipid droplet regulating VLDL assembly factor)
- CA12 (carbonic anhydrase 12)
- STAT5B (signal transducer and activator of transcription 5B)
- FOLH1 (folate hydrolase 1)
- ATP8B4 (ATPase phospholipid transporting 8B4 (putative))
- EGFL6 (EGF like domain multiple 6)
- HNRNPL (heterogeneous nuclear ribonucleoprotein L)
- MYL9 (myosin light chain 9)
- FRAT2 (FRAT regulator of Wnt signaling pathway 2)
- ARMH3 (armadillo like helical domain containing 3)
- CTNNA1 (catenin alpha 1)
- GYPA (glycophorin A (MNS blood group))
- COL5A1 (collagen type V alpha 1 chain)
- AKR1A1 (aldo-keto reductase family 1 member A1)
- CDC16 (cell division cycle 16)
- HIF1AN (hypoxia inducible factor 1 subunit alpha inhibitor)
- NIBAN1 (niban apoptosis regulator 1)
- ARHGAP22 (Rho GTPase activating protein 22)
- CCT8 (chaperonin containing TCP1 subunit 8)
- ECEL1 (endothelin converting enzyme like 1)
- CD320 (CD320 molecule)
- ASB1 (ankyrin repeat and SOCS box containing 1)
- CEP85 (centrosomal protein 85)
- EED (embryonic ectoderm development)
- CPD (carboxypeptidase D)
- HTR5A (5-hydroxytryptamine receptor 5A)
- DNAJC9 (DnaJ heat shock protein family (Hsp40) member C9)
- MTERF3 (mitochondrial transcription termination factor 3)
- ANXA5 (annexin A5)
- GMIP (GEM interacting protein)
- LPCAT4 (lysophosphatidylcholine acyltransferase 4)
- P4HA2 (prolyl 4-hydroxylase subunit alpha 2)
- ANO10 (anoctamin 10)
- CASP3 (caspase 3)
- ALOX12 (arachidonate 12-lipoxygenase, 12S type)
- PMAIP1 (phorbol-12-myristate-13-acetate-induced protein 1)
- RFX5 (regulatory factor X5)
- ETF1 (eukaryotic translation termination factor 1)
- GPX7 (glutathione peroxidase 7)
- BBIP1 (BBSome interacting protein 1)
- CBR3 (carbonyl reductase 3)
- BCL2 (BCL2 apoptosis regulator)
- ABL1 (ABL proto-oncogene 1, non-receptor tyrosine kinase)
- ALOX12B (arachidonate 12-lipoxygenase, 12R type)
- BATF (basic leucine zipper ATF-like transcription factor)
- GNPDA1 (glucosamine-6-phosphate deaminase 1)
- CHMP6 (charged multivesicular body protein 6)
- DCAF6 (DDB1 and CUL4 associated factor 6)
- BACH1 (BTB domain and CNC homolog 1)
- MIS18A (MIS18 kinetochore protein A)
- CREBL2 (cAMP responsive element binding protein like 2)
- ARL1 (ARF like GTPase 1)
- COX5B (cytochrome c oxidase subunit 5B)
- CDK10 (cyclin dependent kinase 10)
- DSG2 (desmoglein 2)
- EIF4EBP1 (eukaryotic translation initiation factor 4E binding protein 1)
- ALOX5 (arachidonate 5-lipoxygenase)
- NAXD (NAD(P)HX dehydratase)
- CR2 (complement C3d receptor 2)
- ALX3 (ALX homeobox 3)
- CCND3 (cyclin D3)
- ACSBG1 (acyl-CoA synthetase bubblegum family member 1)
- CNOT4 (CCR4-NOT transcription complex subunit 4)
- NOTCH1 (notch receptor 1)
- FAM234B (family with sequence similarity 234 member B)
- GABPB1 (GA binding protein transcription factor subunit beta 1)
- H2AC6 (H2A clustered histone 6)
- AKIRIN2-AS1
- KRT19P2 (keratin 19 pseudogene 2)
- ARAP3 (ArfGAP with RhoGAP domain, ankyrin repeat and PH domain 3)
- CMA1 (chymase 1)
- CYP3A4 (cytochrome P450 family 3 subfamily A member 4)
- ARHGAP28 (Rho GTPase activating protein 28)
- CDK2 (cyclin dependent kinase 2)
- ACAT1 (acetyl-CoA acetyltransferase 1)
- GNA12 (G protein subunit alpha 12)
- ESRRA (estrogen related receptor alpha)
- FXYD3 (FXYD domain containing ion transport regulator 3)
- CSRP2 (cysteine and glycine rich protein 2)

Set: CPC006 VCAP 6H-BRD-K25737009-40.0
